Set: Efficient 56Fe Ion Irradiated GSE136165 1
Species: Mus musculus
Database: Enrichr library RNAseq Automatic GEO Signatures Mouse
Study: GSE136165
Set type: genes differentially expressed between conditions of a GEO RNA-seq study

Up-regulated or higher (250):
0610030E20Rik, 1700010I14Rik, 5530401A14Rik, 9330132A10Rik, A130010J15Rik, Abhd10, Ablim1, Abtb2, AC123873.1, Acss1, Adam11, Als2cl, Anapc16, Arhgap26, Arhgef19, Arhgef5, Arl4d, Asap2, Asrgl1, Aurkc, AW822252, B430203G13Rik, Bltp1, Bmal1, Bnc2,
C2cd4c, Cacna2d4, Castor2, Cd69, Cda, Ceacam3, Celsr1, Ces5a, Cfap65, Cgn, Chic1, Chka, Chrnb3, Chst3, Clcn6, Cldn1, Col11a2, Creb5, Cyp11b1, Cyp26b1, Cyp2c69, Dcbld2, Dedd, Dennd2b, Dgat2l6,
Dhrs9, Dlx6, Dnajb14, Dock4, Dok5, Dph6, Dtx4, Eaf2, Eapp, Eef1akmt2, Eps8, Etfbkmt, Etl4, Fam135a, Fam13b, Faxc, Fbxl16, Fchsd1, Fermt1, Fhod3, Ftl1-ps1, G530012D18Rik, Galnt17, Gapdhrt, Gdi1,
GM10181, GM10203, Gm11225, Gm15280, Gm15515, GM17402, GM17604, Gm17952, Gm21064, Gm21156, Gm28465, Gm29013, Gm3973, Gm42642, Gm42715, Gm43596, Gm45140, Gm4849, Gm5177, Gm5934, Gm7389, Gm9443, GM9985, Gnaz, Gramd1c,
Grk5, Gtf2ird1, Helz2, Hepacam2, Hes7, Hhex, Hmgn5, Hnrnpa3, Hoxc9, Impg1, Inca1, Inhba, Inka2, Insc, Ip6k2, Kcnk1, Kcp, Kctd9, Kdm5b, Khnyn, Kif2a, Kif3a, L3mbtl3, Lcor, Lgr5,
Lonrf2, Lrfn3, Ly6g6c, Lyrm1, Map3k13, Mast4, Mc1r, Med23, Mical2, Mink1, Mpzl1, Mrap2, Mrgpre, mt-Atp6, mt-Atp8, mt-Cytb, mt-Nd2, mt-Nd3, mt-Nd4, mt-Nd4l, mt-Nd5, mt-Nd6, Mthfr, Mug7-ps, Myrf,
Mzf1, Nat14, Nat8f7, Ndp, Ndst4, Neurod6, Nfasc, Npas2, Npepps, Npffr1, Tec, Nrg1, Nudt13, Or52a24, Osbp2, Pak2, Pde6a, Phip, Pick1, Pitx3, Plxna2, Pnkd, Pou2f1, Ppef1, Ppp1r13b,
Ppp1r16b, Ppp1r9a, Prkdc, Proser2, Prss22, Ptcd3, Ptpn23, Ptpro, Rab9b, Rad9b, Ralgps1, Rb1, Rbm12b1, Rbpms, Recql, Rfx3, Ric8b, Ring1, Rnf225, Rpgrip1l, Rpl15-ps3, Samd13, Sdr39u1, Sh3bgr, Sh3pxd2a,
Shank2, Shfl, Sipa1l1, Six2, Slc22a15, Slc26a6, Slc34a2, Slc6a1, Slc6a5, Slitrk2, Snap91, Sp9, Spata22, Spx, Srsf12, Stard13, Steap3, Stoml3, Ston2, Stra6l, Stx4a, Sv2b, Taf1a, Tdrkh, Tecpr2,
Polk, Tgm4, Tigit, Tjp2, Tmem150a, Tnk2, Tnnc1, Tshb, Unc45a, Usp34, Utp14b, Vangl2, Vmn2r-ps114, Wasf3, Wdr47, Wscd2, Xrcc3, Zbtb21, Zbtb8os, Zc3hav1l, Zfand4, Zfp248, Zfp949, Zfp968-ps, Zic1

Down-regulated or lower (250):
Slc22a5, Nags, Tmem115, Pop4, Bhlhe41, Scand1, Angptl2, Cgnl1, Arf5, Cdc42ep1, Thap7, Borcs5, Rpp38, Cdca7, Rhobtb1, Srm, Hps1, Rnh1, Ralgds, Slc5a6, Riox1, Rpl36a-ps2, Tmem79, Acot13, Klhl21,
Gm15427, Elf2, Lipg, Rab43, Dda1, Epop, Bloc1s1, Rpl36-ps12, Zfp275, Sacs, Lama1, Gm20458, Wee1, Hspa2, Adpgk, Hba-a1, Slc25a47, Ppara, Epha1, Ccdc32, Abcg5, Narf, Ciao1, Arl4c, Mcrs1,
Atp6v1e1, Gsto1, Marveld1, Inhbe, Gadd45a, Urgcp, Mul1, Arrdc1, Fads2, Dnal4, Asl, Rnf145, Ubb-ps, Fam217b, Ppif, Cdyl, 1110059E24Rik, Exosc4, Ctf1, Gm6741, Mif, 1810055G02Rik, Pim1, Ccnd1, Ufsp1,
Ifitm1, Vnn3, Tigar, Zfp213, Ednrb, C87436, Ciart, Thoc6, Il34, Gm9830, Fh1, Sertad1, Ppat, Sharpin, Fen1, Znhit2, Tlnrd1, Prox1, Pex26, Tef, Klf10, H2ac20, Mlycd, Mthfd1l, Suco,
Pnpla2, Gpd1l, Snn, Lrrc28, Gm5776, Aspm, Fem1a, Klc4, Cnot12, Zfp768, Lrrc47, Rnf166, Ncdn, Efhd2, Ppt1, Ralb, Commd5, Ttc36, Cnn3, Klf13, Bet1l, Aifm2, Rrp9, Gbp2, Tbl2,
Tmub2, Nuak2, Gys2, Zfp526, Rpsa-ps10, Abcg8, Mpp1, Lin52, Dhrs13, Sox7, Drg2, Rapgef1, Lratd2, Ccdc51, H2ac13, Prkab1, Gm15387, Ing1, Dctn2, Cpt1a, Ankrd9, Angpt1, Abcf3, Cyp2a5, Sp5,
Por, Arsb, Znfx1, Upp1, Alad, Ubtd1, Gpx6, Mettl22, Slc20a1, Gorasp1, Zfp696, Smarcd2, Hes1, Endog, Armc5, Gm28437, Zfp422-ps, Coa6, H2bc18, Zfp503, Ubac1, Fam110c, Atp6ap1, Fbxo31, Flnb,
Arfgap3, Rsph3a, Lfng, C2cd2l, Pik3ap1, Gm9762, Gm14117, Ddx28, Fam76a, Syde2, Pdzk1ip1, Gstt2, H2ac19, Irf1, Bhlhe40, Golga5, Eif4a-ps4, Nr1h4, Rps4l, Lats2, Kif4, Rnf113a1, Tgfbr3, Id1, Per1,
Rps7-ps3, Tmem132e, Pdp2, Usp2, Fscn1, Lipt2, Gemin4, Sbk1, Tysnd1, Cbr1, Tbc1d10a, Tbc1d16, Gch1, Csrnp1, Rasip1, Trex1, Gtse1, Slc27a2, Postn, Pld3, Pgam1-ps2, Coq10b, Gm9385, Cbx4, Lrp10,
Lrp4, Dbp, Serpina6, Orai1, Hmgn2, Plpp3, Mtss1, Zfp771, Txndc12, Klf16, Spout1, Col4a5, Sap30, Eci2, Nub1, Bnip3, Tmem102, Gne, St3gal5, Gm14295, Kat7, Tmtc2, Slc7a2, Upp2, Glrx
